CAT1 experiment 217
Homo sapiens, LncRNA2Target, expression changes after lncRNA knockdown or overexpression

Genes that go up (1):
OSTCP8

Genes that go down (3):
RPL23AP12, SRRM3, FCF1P8
